# SRF

Organism: Homo sapiens
Source: Harmonizome dataset CM4AI KOLF21J CRISPRi Gene Perturbation Atlas
Set type: gene perturbation
Association: gene-gene perturbation associations by differential expression of gene A following perturbation of gene B
Measurement: gene expression by RNA-seq

serum response factor (c-fos serum response element-binding transcription factor). This gene encodes a ubiquitous nuclear protein that stimulates both cell proliferation and differentiation. It is a member of the MADS (MCM1, Agamous, Deficiens, and SRF) box superfamily of transcription factors. This protein binds to the serum response element (SRE) in the promoter region of target genes. This protein regulates the activity of many immediate-early genes, for example c-fos, and thereby participates in cell cycle regulation, apoptosis, cell growth, and cell differentiation. This gene is the downstream target of many pathways; for example, the mitogen-activated protein kinase pathway (MAPK) that acts through the ternary complex factors (TCFs). Two transcript variants encoding different isoforms have been found for this gene. [provided by RefSeq, May 2014] (NCBI Entrez Gene Database, 6722)

Increased expression (214):
CARD18, KCNJ4, LILRB5, XCL1, SSTR5, CIITA, CC2D2B, ADAD2, MYCT1, C12orf71, CLEC19A, CASP4, NPPC, SLC46A3, GNLY, SPAM1, CELF6, PLIN1, SPINK4, PCDHB4, GLYAT, CXCL2, CXCL1, CHRNA10, IL18R1,
SPAG8, STAP1, DDX53, RBP4, FXYD2, PSD2, PITX3, SLC22A6, PRDM1, C1orf146, CX3CR1, TMEM89, UGT2B7, TRPC5OS, SLC39A12, LGALS2, HMX3, GYS2, MRGPRX3, EXOC1L, ALX4, RHCG, FRG2C, FCMR, GRAP,
GCSAM, SPATC1, MROH5, NPIPB8, CYP21A2, OTOF, SPAAR, H3-7, IHO1, SPEM2, CFAP141, CCDC190, CCN5, STYXL2, SQOR, ZAR1L, FRK, AGT, ITK, TRIM60, LIPJ, CPED1, FAM153A, SLC22A11, CD5,
LRRD1, SCN10A, PTP4A1, CLDN22, C1QTNF8, LEF1, BHLHA9, TFEC, OVOL3, ZNF575, HCN2, NR1I3, FGF23, NPIPB15, FAM163A, WFDC6, TDRD10, TPSB2, SLC6A13, CDH10, CLEC4D, PATE4, PLA1A, NOX3, CXCR5,
TMEM132D, TMEM132E, ZNF132, RSAD2, HBE1, MRLN, GPR12, DQX1, CLRN1, EGR3, ZNF596, HLA-DQA1, PFN4, GPR150, SERPINB5, SERPINB8, FAM151A, CNGB1, TTC24, SLC36A2, HLA-DQB2, MYH7B, RGS8, OCM, ITGB2,
ITGB3, TF, MORN5, CRTAM, IGLL1, HIGD2B, CTRB1, RAD9B, ZNF474, PRSS50, ACSM4, ASCL1, SLC24A4, PPY, CROCC2, TRAF3IP3, CEACAM21, MAEL, EPO, SCN3A, IL10RA, ITPKA, CHRM4, MS4A12, KIF12,
PADI6, BMX, OR3A1, CMTM5, TEX38, A1CF, ANXA1, PTPN7, ANKRD2, ALLC, FCN3, RNF148, HEY1, RFTN2, SPRY4, GIP, ETNPPL, ZNF699, GGACT, JHY, JOSD2, MECR, ADGRB1, PI15, HMGCL,
GALNT9, THTPA, ZSCAN18, FAT3, ZNF667, ZBTB4, RIPK2, BIN3, H2BC4, CWC27, PAFAH1B3, ZNF358, SLC41A2, MRPL35, ZNF534, AZGP1, TTPA, STRC, PPP3R1, CD38, VN1R1, POU5F2, ANKRD13A, TNFRSF19, FAM162B,
RECQL4, H4C4, SEMA3D, TRPM3, ADAM19, SPRY2, IL17RC, POLR2C, ABHD18, FNTB, SMURF1, MICAL2, RNF150, KATNA1

Decreased expression (118):
APOA1, ZMYND15, SPX, MMP21, KCNRG, HES3, AMIGO1, MBLAC1, DCLK3, GAD1, C5AR1, ACTB, TMEM184A, CAMK1G, PSTPIP1, NFE2, GPR171, ZNF804B, LY6G5C, TLCD2, OLFML1, FAM167A, IL11RA, ZC3H11D, CYP3A7,
SCIMP, GPR87, LGALS14, TUBA4B, TBX10, SPATS1, ZNF304, GOLGA8N, TTC16, PCDHB12, SIAH3, PSKH2, LILRB3, ISL1, ZNF436, PCDHA5, SLC14A1, SCARF1, EFCAB5, PIGA, TSPEAR, CFAP68, MACIR, GPAA1, CRABP2,
GANAB, TPM2, ARPC5, PCDHA4, FAM86B2, JAG2, CNN2, MYL6, SNX19, ATRIP, NPR1, TPM1, B4GALT7, CMC4, EEF1B2, MYADM, POLR1D, ZUP1, BBLN, RRP12, IGF1R, PDCD2L, CEBPA, GFY, ZIC1,
CAPN13, RIPK4, OSBPL10, TDRD5, PLD3, CACNB2, ACTG1, MBOAT1, SLC46A1, CLIC4, THEM4, TMEM39A, ZFP91, DBT, ADIPOR1, PPARG, C11orf71, SQSTM1, LPP, RANBP6, SMAP2, RECQL5, POLR3H, VCP, HEATR1,
TPO, CCT6B, TEKT3, NT5C2, TMEM17, EGFL8, C2CD4C, BCL7B, CYYR1, MYL9, SEC14L1, FEM1B, BABAM1, BMI1, VSTM5, USB1, CHCHD5, ACTN4
